Organism: Homo sapiens
Source: Enrichr library LINCS L1000 Chem Pert
Set type: genes differentially expressed after treatment with a drug or compound
Resource: https://clue.io/

Up-regulated or higher (33):
- APC (APC regulator of Wnt signaling pathway)
- ARL4C (ARF like GTPase 4C)
- ASGR2 (asialoglycoprotein receptor 2)
- ATP6V1C1 (ATPase H+ transporting V1 subunit C1)
- BRCA2 (BRCA2 DNA repair associated)
- BTF3P11 (basic transcription factor 3 pseudogene 11)
- CD47 (CD47 molecule)
- CYP4B1 (cytochrome P450 family 4 subfamily B member 1)
- DNAJC9 (DnaJ heat shock protein family (Hsp40) member C9)
- DUT (deoxyuridine triphosphatase)
- ERN1 (endoplasmic reticulum to nucleus signaling 1)
- GJB5 (gap junction protein beta 5)
- HGD (homogentisate 1,2-dioxygenase)
- IGFBP1 (insulin like growth factor binding protein 1)
- IGFBP2 (insulin like growth factor binding protein 2)
- IGHA1 (immunoglobulin heavy constant alpha 1)
- INO80B (INO80 complex subunit B)
- KRT31 (keratin 31)
- LHCGR (luteinizing hormone/choriogonadotropin receptor)
- MAIP1 (matrix AAA peptidase interacting protein 1)
- NPEPL1 (aminopeptidase like 1)
- OLFML2B (olfactomedin like 2B)
- PDIA6 (protein disulfide isomerase family A member 6)
- PKLR (pyruvate kinase L/R)
- PPP2R5D (protein phosphatase 2 regulatory subunit B'delta)
- PRX (periaxin)
- REEP4 (receptor accessory protein 4)
- RPA1 (replication protein A1)
- RREB1 (ras responsive element binding protein 1)
- SIRT3 (sirtuin 3)
- SLC38A6 (solute carrier family 38 member 6)
- SOX11 (SRY-box transcription factor 11)
- XK (X-linked Kx blood group antigen, Kell and VPS13A binding protein)

Down-regulated or lower (40):
ABHD2, ABI2, ACSBG1, AP3S2, ATF7IP, ATP6V0A1, BAZ2A, BTBD7, C2orf68, CACNA1I, CAPRIN1, CASP6, CBLB, CCR3, CD80, CEP97, DNAH3, DTNA, EID1, EPS8, GREM2, GRIN2A, GYG2, HAVCR1, IFRD1,
IL1R1, ITGB3, KANSL1L, LIG3, MTCL1, NFIB, NPBWR2, NR2F6, NRIP1, PMP22, PMPCA, PNLIPRP2, RARB, ST3GAL6, ZNHIT2

Gene list: CPC007 HT29 24H-BRD-K96352593-10.0
